# APPBP2

Organism: Homo sapiens
Source: Harmonizome dataset CM4AI KOLF21J CRISPRi Gene Perturbation Atlas
Set type: gene perturbation
Association: gene-gene perturbation associations by differential expression of gene A following perturbation of gene B
Measurement: gene expression by RNA-seq

amyloid beta precursor protein (cytoplasmic tail) binding protein 2. The protein encoded by this gene interacts with microtubules and is functionally associated with beta-amyloid precursor protein transport and/or processing. The beta-amyloid precursor protein is a cell surface protein with signal-transducing properties, and it is thought to play a role in the pathogenesis of Alzheimer's disease. The encoded protein may be involved in regulating cell death. This gene has been found to be highly expressed in breast cancer. Alternative splicing results in multiple transcript variants. [provided by RefSeq, Sep 2013] (NCBI Entrez Gene Database, 10513)

Increased expression (236):
RASL10A, CA6, RFPL2, TRPV6, ARSI, PTGER1, C2orf80, UBA7, GLRA3, SPP2, CD68, SLC23A3, MYCT1, UCN, ALOX15, KNG1, CD160, LRRC52, DAPP1, PAX6, SIGLEC1, MFAP4, GPR22, ANKK1, LGI1,
CLCF1, ALDH8A1, DHRS9, GRM6, NRSN1, CACNG3, ASCL5, ASCL2, MROH2A, NLRP9, BOLA2, KIAA1755, COPZ2, FOXJ1, OR5V1, LRRC63, SULT6B1, TMC2, GYPB, MAS1, CFAP54, TDO2, LPO, CD6, LRTM3,
GBP6, RAG1, SOHLH1, PKD2L1, FOXN4, TAF9B, LMNTD1, TMPRSS7, WDR64, TSPAN8, PTH1R, ELFN2, CSNK2A2IP, CPNE8-AS1, TEX54, ODAPH, TAFA3, SPATA46, BNIP5, ANKRD40CL, PLAAT2, HTD2, ARMCX5-GPRASP2, ABCA8, CKM,
ARL5C, ZNF436, OR2A2, LOC107986837, DPF1, FAM153A, KLHL35, PDILT, MS4A6E, MEOX1, NR1I2, OSTN, ACE2, STARD6, MYOC, FAM186A, OR2L2, ZNF575, GGACT, NPIPB9, CYP3A4, PIGZ, TTC24, TESPA1, FATE1,
RSPH10B2, GRK1, ORM2, S100A14, MYLK2, CALY, IL1A, TSPAN19, HPGDS, RNF112, OR56A4, OPRK1, C18orf63, LRTM2, CST9, OTP, NOX1, PRAMEF12, NOBOX, C22orf42, PCDHGA3, LY96, CHI3L2, SLCO2B1, CYP26B1,
KLK7, FAM135B, TRIM55, CDH16, DAW1, SDS, TG, GOLGA8N, GOLGA6D, SERINC4, CD53, NT5DC4, COL6A5, GOLGA8M, BPIFC, RNF224, CRTAM, CFP, GH1, SYTL4, CARD6, C5AR2, POU3F2, EPO, CLCA1,
VTCN1, PXT1, TBC1D28, FZD1, PWWP2A, SLITRK1, ZNF365, C17orf107, PHOSPHO1, HSPB7, RIIAD1, MZB1, ITGAM, TOPAZ1, PRSS55, MYBPC1, PLK5, RNF227, ZEB2, CD248, ZFP90, NOS3, ADAMTS8, THOC3, PDGFD,
PTPN13, THAP7, CYTH1, RLF, FRMPD4, LMBR1, ATP6V1C1, SIK3, TMEM81, COL4A2, SNRPN, CDC27, FAM228A, STX18, CIMAP2, SAR1B, MARCHF4, SH3BGRL3, TAF9, PTGR2, MCM5, CDR2L, PTCHD4, ZNF408, YWHAE,
TNIP2, LGALS1, PALS2, LARP4B, ZCCHC2, LAMTOR2, NAP1L2, CACTIN, C1orf159, TBCK, OSGIN2, ZNF85, NIBAN1, REP15, OXTR, LRRC26, LDB3, ZNF582, GNL2, NDUFS6, PLK3, TADA3, TVP23B, C1orf94, IGFLR1,
CCAR2, SMG6, CNPY2, ALPL, GLRA1, SF3B5, LPCAT3, MFSD12, AKAP13, GMDS, RERE

Decreased expression (120):
- NR3C1 (nuclear receptor subfamily 3 group C member 1)
- SAXO1 (stabilizer of axonemal microtubules 1)
- COX7A2 (cytochrome c oxidase subunit 7A2)
- LRRC37A (leucine rich repeat containing 37A)
- OVCH2 (ovochymase 2)
- DOK1 (docking protein 1)
- IKZF3 (IKAROS family zinc finger 3)
- CCNYL1 (cyclin Y like 1)
- GRM1 (glutamate metabotropic receptor 1)
- MCF2L2 (MCF.2 cell line derived transforming sequence-like 2)
- PNMA5 (PNMA family member 5)
- ADH1A (alcohol dehydrogenase 1A (class I), alpha polypeptide)
- OSGIN1 (oxidative stress induced growth inhibitor 1)
- HGF (hepatocyte growth factor)
- SLC39A4 (solute carrier family 39 member 4)
- PTGER4 (prostaglandin E receptor 4)
- ZNF555 (zinc finger protein 555)
- RLN1 (relaxin 1)
- IDUA (alpha-L-iduronidase)
- ZNF804B (zinc finger protein 804B)
- ANXA2R (annexin A2 receptor)
- PRICKLE4 (prickle planar cell polarity protein 4)
- IGFL4 (IGF like family member 4)
- TMOD4 (tropomodulin 4)
- DDC (dopa decarboxylase)
- ADGRG3 (adhesion G protein-coupled receptor G3)
- FMO1 (flavin containing dimethylaniline monoxygenase 1)
- TMPRSS5 (transmembrane serine protease 5)
- GATA4 (GATA binding protein 4)
- SHC4 (SHC adaptor protein 4)
- SLC12A5 (solute carrier family 12 member 5)
- ESR1 (estrogen receptor 1)
- MYH15 (myosin heavy chain 15)
- NHLRC4 (NHL repeat containing 4)
- ZNF99 (zinc finger protein 99)
- SRL (sarcalumenin)
- HRH1 (histamine receptor H1)
- HRH4 (histamine receptor H4)
- CPLANE2 (ciliogenesis and planar polarity effector complex subunit 2)
- MS4A12 (membrane spanning 4-domains A12)
- SLC7A4 (solute carrier family 7 member 4)
- PTPN20 (protein tyrosine phosphatase non-receptor type 20)
- ENTPD2 (ectonucleoside triphosphate diphosphohydrolase 2)
- PLET1 (placenta expressed transcript 1)
- TTBK1 (tau tubulin kinase 1)
- PTGDR (prostaglandin D2 receptor)
- APOB (apolipoprotein B)
- CLRN1 (clarin 1)
- FRMPD1 (FERM and PDZ domain containing 1)
- MAMLD1 (mastermind like domain containing 1)
- OPN1SW (opsin 1, short wave sensitive)
- AMH (anti-Mullerian hormone)
- TNS2 (tensin 2)
- FBXL22 (F-box and leucine rich repeat protein 22)
- HACD4 (3-hydroxyacyl-CoA dehydratase 4)
- AIF1L (allograft inflammatory factor 1 like)
- KCNJ3 (potassium inwardly rectifying channel subfamily J member 3)
- PPM1A (protein phosphatase, Mg2+/Mn2+ dependent 1A)
- PTPRM (protein tyrosine phosphatase receptor type M)
- RPRML (reprimo like)
- TMEM175 (transmembrane protein 175)
- MDGA2 (MAM domain containing glycosylphosphatidylinositol anchor 2)
- ZNF112 (zinc finger protein 112)
- ELAPOR1 (endosome-lysosome associated apoptosis and autophagy regulator 1)
- TPH2 (tryptophan hydroxylase 2)
- DRC2 (dynein regulatory complex subunit 2)
- S100A4 (S100 calcium binding protein A4)
- CDPF1 (cysteine rich DPF motif domain containing 1)
- NPY5R (neuropeptide Y receptor Y5)
- FGFR3 (fibroblast growth factor receptor 3)
- SDHB (succinate dehydrogenase complex iron sulfur subunit B)
- SPACA6 (sperm acrosome associated 6)
- B2M (beta-2-microglobulin)
- PARP4 (poly(ADP-ribose) polymerase family member 4)
- HSD17B12 (hydroxysteroid 17-beta dehydrogenase 12)
- USP49 (ubiquitin specific peptidase 49)
- RASGRP4 (RAS guanyl releasing protein 4)
- ARL16 (ARF like GTPase 16)
- LRFN5 (leucine rich repeat and fibronectin type III domain containing 5)
- POLR1D (RNA polymerase I and III subunit D)
- SGO2 (shugoshin 2)
- RPA2 (replication protein A2)
- STAM (signal transducing adaptor molecule)
- PPP1R13B (protein phosphatase 1 regulatory subunit 13B)
- GPR180 (G protein-coupled receptor 180)
- SYTL5 (synaptotagmin like 5)
- SERF1A (small EDRK-rich factor 1A)
- LGR6 (leucine rich repeat containing G protein-coupled receptor 6)
- HFE (homeostatic iron regulator)
- DYNC2LI1 (dynein cytoplasmic 2 light intermediate chain 1)
- UROD (uroporphyrinogen decarboxylase)
- ZNF569 (zinc finger protein 569)
- GFOD2 (Gfo/Idh/MocA-like oxidoreductase domain containing 2)
- NDUFB4 (NADH:ubiquinone oxidoreductase subunit B4)
- FKBP15 (FKBP prolyl isomerase family member 15)
- L3MBTL3 (L3MBTL histone methyl-lysine binding protein 3)
- RAD23B (RAD23 nucleotide excision repair protein B)
- CLEC2L (C-type lectin domain family 2 member L)
- WHR1 (winged helix repair factor 1)
- PCDH19 (protocadherin 19)
- ANAPC2 (anaphase promoting complex subunit 2)
- DDB2 (damage specific DNA binding protein 2)
- HOGA1 (4-hydroxy-2-oxoglutarate aldolase 1)
- ADRA1A (adrenoceptor alpha 1A)
- HBP1 (HMG-box transcription factor 1)
- SNRNP25 (small nuclear ribonucleoprotein U11/U12 subunit 25)
- TMEM106B (transmembrane protein 106B)
- SMAP2 (small ArfGAP2)
- MPP1 (MAGUK p55 scaffold protein 1)
- PDZD8 (PDZ domain containing 8)
- COTL1 (coactosin like F-actin binding protein 1)
- IGDCC3 (immunoglobulin superfamily DCC subclass member 3)
- GTPBP1 (GTP binding protein 1)
- KRABD4 (KRAB domain containing 4)
- VCPKMT (valosin containing protein lysine methyltransferase)
- ZNF813 (zinc finger protein 813)
- IGSF6 (immunoglobulin superfamily member 6)
- TMEM17 (transmembrane protein 17)
- SLC31A1 (solute carrier family 31 member 1)
- TMEM98 (transmembrane protein 98)
